RPS6KA3_knockout_73_GSE22137
Homo sapiens, Enrichr library Kinase Perturbations from GEO

Study: GSE22137
Set type: genes differentially expressed after knockdown, knockout, mutation or overexpression of the named gene
Resource: http://www.ncbi.nlm.nih.gov/geo/

Up-regulated or higher (300):
AASS, ABCB7, ABCG1, ACTR10, ADAM9, ADGRL4, ADIPOR1, ADSS2, AFTPH, AGFG1, AHCTF1, AP2A2, AP3M1, APPL1, ARL6IP5, ARMC1, ARMCX5, ARPC5, ATF2, ATL2, ATP13A3, ATP2A2, ATP6AP2, ATP6V1H, B4GALT6,
BAZ2B, BMPR1A, BNIP3L, BPNT2, BRAF, BRIX1, BTF3L4, BZW1, C1QL3, C22orf23, C3AR1, C7orf25, CABLES2, CACNB2, CACNG8, CADPS, CAPN7, CARMIL1, CDADC1, CDH10, CDKAL1, CEBPZ, CELF4, CETN2, CFL2,
CHN2, CHST2, CLCN3, CLEC11A, CLMP, CLTC, CMPK1, CNEP1R1, CNTNAP4, COMMD3-BMI1, COP1, CPSF2, CRBN, CSDE1, CUTC, CYB5R4, DCAF13, DIABLO, DLAT, DLG1, DNAJA2, DNAJC2, DNAJC21, DOCK1, DOCK2,
DPM1, DRC1, EBAG9, EIF1AX, EIF3A, EIF4E, EMB, ENC1, ENTPD2, EPRS1, ERO1A, ETFDH, FAHD1, FAM3C, FAM8A1, FAM91A1, FBXL3, FBXW7, FEM1B, FGF12, FICD, FUT8, GAB1, GCLC, GINM1,
GKAP1, GLCCI1, GMPR2, GPHN, GPR180, GPR34, GUCY1A1, HACD2, HIF1A, HNRNPH3, HSP90AA1, HSPA4, HSPH1, HTATIP2, HTRA2, HYCC2, IBTK, IER3IP1, IFT38, IL13RA1, IMPA1, IREB2, ITCH, ITFG1, ITGA6,
JADE1, KBTBD2, KCNAB3, KCND2, KCNJ3, KLF15, KPNA1, KPNA3, KRT83, LARP7, LBR, LNX1, LTN1, MAGOH, MARCHF7, MID2, MINDY3, MPHOSPH8, MTERF4, MTF2, MTFMT, MTX2, MUC5AC, MUC5B, MYL6,
MYO5A, NAA20, NAA30, NACA, NAP1L3, NAPB, NCS1, NDFIP1, NDUFA5, NF2, NKTR, NPY, NR1D2, NRG3, NRROS, NUDT11, OARD1, PARS2, PCDHB3, PCMTD1, PDCD4, PDIA3, PDIA4, PDLIM5, PELI1,
PHF20, PHLDA1, PHLDA3, PHYHD1, PIGK, PIK3CA, PIP4P2, PLEKHA1, PLSCR3, PPP4R2, PPP6C, PRPF38A, PSME4, PTGES3, PTGS2, PTP4A1, PTPN12, PUS7, PXK, RAB21, RASA2, RB1, RBL1, RBM7, RCOR1,
REV1, RFC1, RGS2, RHPN2, RIMOC1, RIOK1, RNF11, RNF115, RNF44, RNMT, RPL5, RRAGA, RSPRY1, RTN4, RUFY3, RYK, SASH1, SCAMP1, SCRN3, SEC62, SERP1, SET, SETD7, SF3A3, SGCB,
SGMS1, SGTB, SHPRH, SIAH1, SIX6, SKP1, SLC12A2, SLC2A1, SLC39A13, SLMAP, SMAD7, SMARCA1, SMS, SNAPIN, SNX14, SOCS3, SOD1, SOD2, SPAST, SPATS2L, SPG11, SPOCK1, SPOP, SPTBN1, SRD5A3,
STARD8, STEEP1, STK3, STK35, SYP, TAB1, TAF13, TAF1D, TASOR2, TCERG1, TFAM, TFRC, TINF2, TMEM126A, TMEM185B, TMEM209, TMX1, TRIM24, TRIM44, TSEN15, TTC27, TTC33, TWF1, TXLNG, UBA3,
UBE2A, UBE2B, UBE2D3, UBE2K, UBE2R2, UBL3, UBXN2B, UGT8, USP10, UXS1, VAMP4, VLDLR, VPS35, VPS50, WDR13, WDR43, YWHAZ, YY1, ZBTB18, ZC3H14, ZNF23, ZNF260, ZNF761, ZNRF2, ZRANB1

Down-regulated or lower (300):
AAMP, AARS1, ABCA2, ABHD12, ACADVL, ACKR1, ACSBG1, ACTL6B, ADCYAP1R1, ADIPOR2, AKAP1, ANKRD54, ANTKMT, AP1M1, APBB1, APEX1, APIP, APLN, APLP2, ARFGAP1, ARHGAP27, ARIH2, ARL10, ARL6IP4, ARRB1,
ARVCF, ASRGL1, ATG5, ATP8A2, B4GALT3, BABAM1, BCL7C, BEAN1, BTRC, C12orf57, C1orf35, C2orf72, CA12, CA3, CACHD1, CALR, CARHSP1, CBR3, CBY1, CCK, CD2BP2, CDC42EP1, CDK4, CENPN, CERS5,
CHST10, CHST15, CLPB, CLPP, CLTB, CMTR1, CNN2, COMMD9, COQ7, COX4I2, CRTAC1, CSNK1D, CTNNB1, CTNNBL1, CTNND2, CYP46A1, DAPK1, DDX54, DEGS1, DKK3, DNAJA4, DNAJB1, DNAJC28, DNPEP, DOC2B,
DOCK5, DTNBP1, DUSP12, E2F6, EGLN2, EIF2B5, EIF4ENIF1, EIF4G1, ELAC2, ELOA, ENTPD6, ERGIC3, ETF1, ETV3, EXOC8, EXOSC7, FADS2, FAM174B, FAM241B, FBXL15, FCHSD1, FEZ1, FH, FKBP4, FKBP7,
FSAF1, FXN, FZR1, G3BP1, GABRR1, GALNT4, GATAD2A, GMPR, GNB2, GRID2, GRIK2, GRIK5, GRK2, GTF2F1, H1-0, HS6ST3, ICMT, IKBKG, ILF2, ILF3, IMMP2L, IMPDH2, ING2, INTS15, IRS1,
ISOC1, ISY1-RAB43, ITGB5, ITPK1, IVD, KIF1A, KLC4, KLHL21, KPTN, KYAT3, LDHA, LRRC14, MACIR, MAPKAP1, MAVS, MBD3, MEA1, MED22, MEST, MICU1, MINDY1, MKRN1, MRPL10, MRPL11, MRPL14,
MRPL17, MRPL28, MRPL39, MRPS18B, MRPS6, MRTO4, MSRB1, MSRB2, MTCH1, MTG2, MTMR3, MVD, MVK, MYO10, NDUFA8, NDUFAF5, NEK4, NEO1, NFS1, NIT2, NLRX1, NOSIP, NOTUM, NPRL2, NT5C2,
NTN3, NUP50, NUP93, OGDH, OGFOD3, OLFML3, OPN4, OSER1, PA2G4, PCDHB15, PCNX3, PEA15, PGS1, PIGS, PITPNM2, PKP4, PMPCA, POC5, POLDIP3, POLR2H, PPP1R3C, PRKAG1, PRKAR1B, PRKCSH, PRMT2IP,
PRPSAP2, PSMB2, PSMD9, PTGES2, RAE1, RALGDS, RBM4, RBP1, RCL1, RHBDL1, RHOB, RNASEH2C, RNF121, RNF166, RPP14, RPS2, RPS3, RPS7, RPUSD1, RRM1, RTL6, RTN2, RUSC2, S1PR1, SAP30L,
SARDH, SART3, SEC13, SGTA, SH3GLB2, SHISA5, SIRT2, SLC25A19, SLC25A22, SLC35B2, SLC35B4, SLC39A3, SLC4A2, SLC6A17, SLCO1C1, SLIT1, SMAP1, SNAP29, SNU13, SNX12, SORCS2, SOX4, SPG21, SPSB3, SPTBN2,
SQSTM1, SREBF1, SRPRB, SSBP4, SSNA1, STIP1, STOM, STOML2, STX12, SURF1, TAFA5, TANGO2, TESC, TK2, TMCC3, TMEM132A, TMEM222, TPD52L2, TPRG1L, TRAK1, TRIL, TSEN34, TSPAN15, TSPAN7, TSSC4,
TUBG1, UAP1L1, UBAP1, UBE2L3, UBE2O, UBE2Z, UFC1, UNC119, UPF1, USP11, USP21, VAMP8, VPS26B, VTI1A, VTN, WBP1L, WDR45, WDR48, WDR81, WRAP73, XPO5, XTBD1, ZFP92, ZNF574, ZNRD2
